Gene list: CRCGN016_MCF10A.WT.HP_24H:A05
Species: Homo sapiens
Database: Harmonizome dataset Carcinogenome Chemical Perturbation Carcinogenicity Signatures
Description: DMSO perturbation at 24 h in MCF10A.WT.HP (Carcinogenome)
Set type: small molecule perturbation
Association: gene-small molecule perturbation associations by differential expression of gene following small molecule perturbation
Measurement: gene expression by L1000 assay

Increased expression (7):
- ACAA1 (acetyl-CoA acyltransferase 1)
- ABHD4 (abhydrolase domain containing 4, N-acyl phospholipase B)
- COMP (cartilage oligomeric matrix protein)
- ADGRE5 (adhesion G protein-coupled receptor E5)
- CXCR4 (C-X-C motif chemokine receptor 4)
- ELAVL1 (ELAV like RNA binding protein 1)
- TIMM44 (translocase of inner mitochondrial membrane 44)

Decreased expression (11):
BASP1, BAG3, XPNPEP1, CBR3, ADH5, NRIP1, NT5DC2, DNTTIP2, MSMO1, DYNLT3, KDM3A
